Organism: Homo sapiens
Source: Harmonizome dataset LINCS L1000 CMAP Chemical Perturbation Consensus Signatures
Set type: small molecule perturbation
Association: gene-small molecule associations by differential expression of gene following small molecule perturbation
Measurement: gene expression by L1000 assay

Increased expression (4):
- GSTZ1 (glutathione S-transferase zeta 1)
- E2F2 (E2F transcription factor 2)
- GNMT (glycine N-methyltransferase)
- CDCA4 (cell division cycle associated 4)

Decreased expression (1):
NPEPL1

Gene list: sulfadiazine
A sulfonamide consisting of pyrimidine with a 4-aminobenzenesulfonamido group at the 2-position. (Chemical Entities of Biological Interest Ontology, CHEBI_9328)
